Organism: Homo sapiens
Source: Enrichr library L1000 Kinase and GPCR Perturbations
Set type: genes differentially expressed after knockdown, knockout, mutation or overexpression of the named gene
Resource: https://clue.io/

Up-regulated or higher (300):
ABCC9, ABRAXAS2, ACOT11, ACSS3, ACTR5, ACVR1B, ADGRD2, ADISSP, ADM2, ADRA2C, AHR, AMH, APOBEC1, ARL3, ARPP19, ASPSCR1, ASS1, ATP5IF1, ATP9A, ATXN3L, BHLHE40, BIN3, BLCAP, BMP3, BTNL3,
C1orf216, C22orf31, CADPS2, CAMTA2, CAPN1, CAPN9, CARD10, CBLB, CBX8, CCDC181, CCDC33, CCDC69, CCIN, CCL27, CD4, CDC27, CDK5RAP1, CERS6, CFAP46, CHPT1, CIC, CLCN6, CLCN7, CNGA3, CNOT1,
COL9A2, CPLANE2, CRIP1, CROT, CRYBB1, CSNK2A2, CTSD, CUL7, DCAF4, DDO, DDX28, DHRS1, DIO3, DKFZP434A062, DNAAF8, DNAH3, DNAH7, DNAI7, DNALI1, DRC11, DSC1, DYM, EDC3, EFCAB14, ELL,
ELMO3, ELOA2, ENOX2, EOLA2, FAM163A, FAM215A, FGF20, FGF23, FNBP4, FOS, FOSL2, FOXA1, FOXC1, FRMD4A, FSHB, GAGE1, GAK, GBX1, GHRHR, GLI2, GNAZ, GNG13, GNL3LP1, GOLGB1, GPATCH8,
GPR12, GPRC5C, GRID2, GRM1, GRPEL1, GSTO1, GTF3C1, GTPBP1, GTPBP2, H2AP, HAND2, HCFC1, HDAC11, HDLBP, HIPK2, HOXC11, HOXC5, HOXD11, HOXD3, HTR3B, IFT27, IGFBP3, INAVA, INPPL1, IVD,
JMJD6, KCNQ1, KCTD14, KDM7A, KIF17, KIF5B, KLF3-AS1, KLF5, KLF6, KLHL36, KRT75, KRT84, KRTAP2-4, LINC00260, LINC00652, LINC02249, LINC03124, LOC100131532, LOC284244, LRFN3, LRP2BP, LRRC37BP1, MAP1LC3C, MAP2K5, MAP3K13,
MASP1, MAST1, MAST2, MECP2, MEFV, MEGF6, MIA2, MICU1, MMP1, MOCOS, MON2, MOSPD1, MPIG6B, MRPL35, MUC6, MYH15, MYL9, MYO15B, MYO16, MYO1A, MZT2B, N4BP2L2-IT2, NCOA3, NCOR2, NEU3,
NGLY1, NOS1, NPEPL1, NUMA1, NXPH3, OLFML1, OR11A1, OR2B6, OR7E156P, OSBP, OSTF1, OSTM1, OTUD3, PAX3, PCDHA6, PCDHGA10, PCGF1, PDK2, PDSS2, PEX3, PGK2, PGS1, PHGDH, PHLDA3, PICK1,
PITPNM1, PLA2G2E, PPARD, PPCDC, PPIEL, PRKCE, PRR14, PRR14L, PRRG2, PRUNE1, PRY, PSG11, PSMB1, PTEN, PUF60, QKI, RAB36, RAB40AL, RAB40C, RAB4A, RABEP2, RANBP10, RANBP9, RARG, RARS2,
RBM26, RBM4, RBMS2, REEP2, REM1, RGS6, RHD, RLBP1, RMC1, RNF185, RNF8, RPA4, RPL30, RPLP1, RUNX1, SAG, SAMD4B, SAP30L-AS1, SERPINA3, SFRP5, SIGLEC6, SLC20A2, SLC35A1, SLC39A1, SLC9A5,
SNTA1, SOX21, SPARC, SRPX2, SRSF5, SSH1, SSX3, ST14, ST8SIA2, STAT2, TBC1D29P, TBC1D30, TBC1D8B, TBX19, TEX28, TFIP11, THBS3, TICAM1, TJP3, TKFC, TMSB4Y, TNPO3, TRAPPC9, TRIM15, TSGA10,
TTTY14, TTTY2, UBR2, UBXN2B, UFSP2, UNC93A, VARS1, VAV3, VPS13D, WNT3, XCR1, XKR8, XPNPEP2, ZC3H11A, ZFHX2, ZNF205, ZNF207, ZNF287, ZNF609, ZNF629, ZNF688, ZNF76, ZNF764, ZNF771, ZNF79

Down-regulated or lower (300):
SPAG11A, P2RY6, HTN1, SLC25A42, RASA1, DNAJC9, MAFK, PAPOLG, SH3BP4, OSGEPL1, TCEA1, KCTD17, SETD2, CHEK1, SLC22A11, TIMM17A, SLC45A2, CAMK2A, ZBTB6, NCAPD3, CNKSR2, SNTG2, FOXN1, SPATA31C2, ADAM18,
TBX5, DNASE2B, IGHG1, ITGB5, CCL17, CRYBB2, DLG2, RMI1, YEATS4, SLC39A2, ZNF557, NUP160, CACNG2, DNAJC3, PPIAL4A, MPPED1, HMGN2, RHOBTB1, MFF, EYA3, ABCB8, TRMU, MPO, WDR91, EEF1E1,
SIM1, NOS1AP, RS1, ILK, CCNA2, RAD51, SLC7A2, RFX1, OXCT1, GGA2, CPNE3, EPHX3, TRBV10-2, JPH3, GNL3, ABCC4, CEMP1, BID, TREX2, RPA1, PKD2L1, ACR, PIN1, CENPN, BCLAF1,
GDNF, TOP2A, EMC1, CHRNE, MRPL20, COA4, SLC1A2, TTC22, WWC3, KIF1C, LSM3, CAMKK2, TNP2, GRM5, ORC5, CHAC1, HOXD12, NEUROG2, CCL16, TCP1, IL36G, TDRD1, ASMT, IL12RB2, AVP,
RNF7, MPHOSPH9, PBRM1, ATXN10, ITGB1BP1, AURKA, MCCC1, SLC4A7, DOCK9, CCNA1, CRTAP, FUBP1, CEACAM3, ZNF639, LOC100507630, SORT1, MTMR3, H2BC13, SKA1, CHMP4A, ROM1, NIN, RAP1B, TMEM50A, WDHD1,
OR52A1, CSNK1G3, MAT2B, ACP1, EXOG, MLL4, NQO2, VPS54, USP4, SLC9A3, NIT2, PPP2R3B, ITGAE, DYNLT1, RANBP17, SPDL1, DNAH17, NUP50, H2AC4, GPR37L1, LINC00474, ARMCX4, DZIP3, SKIC8, EXTL3,
GABRG3, DCLRE1B, DIO2, CD180, GBP1, CENPO, CIRBP, MRPL44, ASB1, ZNF770, POMT2, LOC100287483, LDHAL6B, PPP4R4, CDC23, GABRA3, NCBP1, TAT, GSTP1, RASA3, UBR5, INSR, RFPL1S, PRKN, ANGEL1,
LRRC3, KLF12, SMCHD1, FAM162A, SMS, LOC100294145, TIMM9, FMO6P, QSER1, METTL13, NUSAP1, HSPA5, TOMM70, AGRN, TRPC7, PIN1P1, NAA15, ZNF174, NEUROD4, LNPEP, LYPD1, RPL7, SNHG3, NRTN, LBX1,
COL4A1, GAD2, DCAF17, BUB1, AQR, GPATCH2, FGF8, HTR4, CRNKL1, AKR1B1, RALB, VPS26A, RCAN3, SLC16A8, KPNB1, HJURP, CYP2A7P1, NTN3, UQCRB, CHRNG, PRPF6, GJA8, MAP2K1, RBFOX1, CTCF,
ANAPC13, FAM120C, OAZ3, MINDY1, NEUROD2, TMEFF1, HTR7P1, TNFSF18, CCDC28B, CALY, SACM1L, NUP88, SLC24A2, ARHGAP11A, IL4, RRP1B, CCDC134, CCDC106, IGHA1, LILRB2, PMS2P1, GLRA1, H2AZ2, GNLY, ROBO4,
GABRQ, CPSF4, CFB, PSMC1, RP2, ZP2, TBXAS1, MRPS18C, DSCC1, TRDMT1, NRSN2, DMC1, TRIM46, ZBED1, GRM8, POLR3F, FGF5, TNIP2, PSPH, B4GALT1, PPM1B, GBX2, RASSF8, GMNN, PKD2L2,
KLHL1, SEMG2, NUP188, AFF3, CCT6A, MBNL3, TRGV5, MPRIP, ATP2C1, SMG7-AS1, PNMT, KIR2DS1, GAPDHS, TM2D1, NOP14-AS1, WFDC8, GNRH2, ITGB1, MAD2L1, CDK4, USP1, DLGAP5, LSS, JMJD7, TMED10

Set: TP53RK knockdown 96h PC3
